Organism: Homo sapiens
Source: CM4AI KOLF21J CRISPRi Gene Perturbation Atlas, Harmonizome

Up-regulated genes (248):
ABCD2, ABHD16A, ACOT12, ACSS1, ADAMTS2, ADGRG3, ADIG, ADSS1, ALDH3A1, AMOTL2, ANKRD55, ANKUB1, APOC2, ARHGAP10, ARHGEF25, ASCL2, ATP13A5, AZGP1, BDKRB1, BTN3A3, C1orf105, C1QL2, C1RL, C2CD4A, C3,
C3AR1, C3orf49, CA5A, CACNA2D1, CAPSL, CARNS1, CBLIF, CCDC13, CCDC177, CCDC187, CCR6, CD200R1, CELF6, CEP350, CFB, CFH, CHRNB3, CHRND, CHSY3, CLCNKA, CLEC18A, CLIP4, COX5A, CPOX, CREB3L3,
CXCL14, CXorf65, CYP3A43, DCAF17, DCBLD1, DDX31, DNAH2, DUSP10, DUSP9, DUT, EIF2S3B, EMP1, EPCIP, EPN3, EPPIN, ETNPPL, FAM110D, FAM25G, FAM76A, FAM9B, FBLN2, FBLN7, FBXO47, FCAR, FDX2,
FETUB, FLRT1, FMO2, FOXN4, FRMPD2, G0S2, GALNT15, GEMIN5, GFAP, GGN, GMNN, GNAT2, GOLGA8O, GPHA2, GPR34, GRIN1, GSTA1, H3-7, H4C15, HAO2, HEATR1, HHEX, HIBCH, HLA-DQA1, HRH3,
HTR4, ICAM1, IDUA, IFNL4, IL17B, IL2RA, IQCJ, ISL2, ITK, ITPR3, KCNJ10, KCNS1, KLF2, KLHDC1, KRABD1, LAIR1, LGALS4, LITAFD, LIX1, LMNA, LOC122539214, LOC124902436, LRRC38, LRRC56, LY6S,
MAPK1, MARCOL, MAST3, MEIOB, MFAP5, MLC1, MMAA, MNX1, MS4A6E, MTMR11, MYL3, MYL7, MYPOP, MYZAP, NAT16, NEU4, NIBAN3, NKPD1, NPAS4, NPIPB7, NPPA, NUTM2G, OCIAD2, OR2AT4, OR2D2,
OR52N4, OSTN, OTOA, PADI4, PAX6, PCDHGA2, PCDHGA9, PCLO, PCOLCE, PDIA2, PHF2, PKP1, PLA2G12B, PLCB4, PLET1, PLGLB1, PLIN4, PLN, PLPP4, PODN, POLH, POLN, PPL, PPP1R3A, PRICKLE4,
PRM1, PRR15L, PRR4, PRSS55, PSCA, PTPRH, PUS7, RAET1E, RBM25, REELD1, RFLNB, RNASE9, RNF227, RS1, RUFY4, S100A1, S100A3, SAXO5, SBSN, SDR9C7, SELE, SETD1A, SH2D6, SH3BP2, SHOX,
SLC17A3, SLC22A6, SLC51B, SLC5A10, SLC6A4, SMIM32, SOST, SPATA16, ST18, STAG3, STK31, SYT15, TAFA3, TAS1R3, TAS2R46, TGM5, TGM6, TM4SF19, TMEM270, TMPRSS12, TNFSF13B, TPTE, TRABD2B, TRIM17, TRIM77,
TRPS1, TRPV6, TTLL2, UBE2L5, UGT3A2, UPF3A, UPK3B, USP18, USP20, VCX3A, VGLL3, VN1R1, VPREB3, VSX2, VWC2, ZBTB16, ZC3H11C, ZER1, ZMYM1, ZNF653, ZNF672, ZNF770, ZNF831

Silenced gene: ZMIZ2
